Gene list: SP600125
Species: Homo sapiens
Database: Harmonizome dataset DeepCoverMOA Drug Mechanisms of Action
Link: https://pubchem.ncbi.nlm.nih.gov/compound/8515
Set type: drug perturbation
Association: gene-small molecule associations by differential expression of gene following small molecule perturbation
Measurement: protein expression by mass spectrometry

High expression (100):
DNAH14 TPGS1 ZNF469 PIP ANKRD20A4P TRIB3 NAV3 TACSTD2 F10 GREB1 RUBCN BAZ2B E2F7 CLK1 PCLAF FLCN CYP24A1 SLC1A4 CEP72 NCOA6 C5orf34 PDCD4 NABP2 JRK SPRY4
ENKD1 UPP1 FAM199X SZT2 ATF6B CEP290 SLC5A6 IFT70B CLK4 ZNF280B SNX13 GRB10 PRDM4 PSAT1 CSNK1D UBL7 TNS4 CAPN6 APLP1 MYC SYCP1 IER5 GPT2 NR4A1 SNAP91
AEN MED8 TTC31 FGFBP1 AKR1C3 ZSCAN26 HMCES SLC7A11 HFE GGACT DUSP6 PLIN2 SATB2 ANKH FHL1 RPGR STYK1 ULBP1 MACC1 ERBB3 C2orf42 NEIL1 PSPH RFX5 DCLRE1C
FBXO44 M1AP DBT TMEM39A NET1 NPHP4 TUBE1 OGFRL1 CENPF COL7A1 KIAA1958 NIBAN1 LIPE SLC38A2 ZNF174 SNX19 KLF4 IFRD1 FOXM1 SERPINE1 CCNB1 CIT DENND5A C5orf24 BBS10

Low expression (100):
TRIM29, MT2A, JUN, ULK1, ZNF22, MT1X, CYP1A1, ALDH1A1, PAH, TGFBR3, MT1E, VGF, CYBA, SENP7, NPTXR, F13A1, TMBIM6, ZFP36, MT1L, ZC3H6, ACTBL2, FBXL2, DAP, FHIT, RHOD,
PSAP, ARHGEF4, SERINC5, SNX10, ABHD3, XBP1, PPP2R3A, HPCAL1, SDCCAG8, KCNAB2, PTGES, SMAD3, ADAMTS7, BCL6, IFNGR1, FBXL6, AKAP12, BLOC1S3, TBX3, STARD5, RAP1B, TAF1L, RETSAT, CREBZF, KBTBD8,
LAMC2, USP19, TIMP1, CDK6, ZNF746, NCOA4, DERPC, PLEKHF1, CLU, FBXO33, ADGRF1, KCNK1, PPP1R15A, GUCD1, ZNF503, FTL, NIPA1, L1CAM, UVRAG, SRSF9, ANKRD46, TMEM222, NRBF2, ZCCHC24, IRF6,
ALK, TANGO2, NDFIP1, NUDT18, H1-0, FN1, FTH1, PSME1, CCDC102A, TRIM3, ELAPOR2, BAIAP3, RABEP2, MOSPD3, YDJC, STMN2, STMN3, CDKN1B, USB1, UQCR10, PTPRS, OSTF1, TAGLN, IPMK, ALDH1A3
